BRD-A15079084_phorbol-12-myristate-13-acetate (PMA)_CL34_6.0_h_10.0_um
Homo sapiens, Harmonizome dataset LINCS L1000 CMAP Signatures of Differentially Expressed Genes for Small Molecules

Set type: small molecule perturbation
Association: gene-small molecule associations by differential expression of gene following small molecule perturbation
Measurement: gene expression by L1000 assay

Increased expression (163):
BZW1, POSTN, NFKB1, DDIT4, SMURF2, CLDN4, ADIRF, FST, KIAA0040, MT1HL1, MGP, IFI27, KRT5, TXNRD1, DUSP5, ARHGAP29, PHLDA2, FOXO3, SDC4, PLEC, TNIP1, SPHK1, MT1H, BIRC3, ARHGEF2,
CXCL8, TES, MAP2K3, PRNP, TACSTD2, LAMB3, KRT6A, CAB39, KRT17, RCAN1, MT1X, EMP1, SOX9, TNFAIP8, EHD1, ALDH1A3, KRT6B, IL6ST, LMNA, EPHA2, LDLR, JAG1, TM4SF1, DUSP4, CD55,
DUOX2, ANXA3, LIF, SPAG9, AREG, PHLDA1, KLF9, SMAD3, THBS1, CLU, NFKBIA, MT1F, F3, TICAM1, EMP3, UBE2D3, RGS2, CGRRF1, KLF6, LAMA3, DRAP1, F2RL1, LCN2, PLAU, ELK3,
GSTM3, RELB, CD9, KRT19, MT2A, SERPINB2, GPER1, FLNB, S100A2, LGALS1, GMFB, THBS2, FABP4, CCNG2, KLHL24, FHL1, RHOF, RIT1, COL9A3, PPP1R2, KCNK1, CREB5, MIR22HG, SLPI, CD24,
TAGLN2, APOD, GPRC5A, MMP1, AHNAK, ABI1, NTRK2, 1060P11.3, FOSL1, MSN, CHIC2, ANXA1, ITGB6, MT1G, INHBA, DMTF1, EPCAM, IL1A, ISG20, MAFF, CRIP1, DUSP1, TMBIM1, LITAF, RIOK3,
LSR, UPP1, TSPAN1, KRT7, KRT18, TIPARP, SAT1, TXNIP, DKK1, AXL, DCLK1, HBB, IER3, GRIA2, IL33R, PDGFA, JUND, IRF6, GNAS, GABPB1, TNFRSF12A, LAMC2, KRT14, PI3, CDKN1A,
INPP1, PLIN3, CD59, PMEPA1, ELL2, KLF4, TFF1, SFN, FGFBP1, COBL, MCL1, APOBEC3B, BMP2

Decreased expression (49):
- EIF1AY (eukaryotic translation initiation factor 1A Y-linked)
- SKP2 (S-phase kinase associated protein 2)
- DENND1B (DENN domain containing 1B)
- PRUNE2 (prune homolog 2 with BCH domain)
- CHEK1 (checkpoint kinase 1)
- COPS7A (COP9 signalosome subunit 7A)
- SAXO6 (stabilizer of axonemal microtubules 6)
- IGL (immunoglobulin lambda locus)
- LCP2 (lymphocyte cytosolic protein 2)
- CP (ceruloplasmin)
- NARF (nuclear prelamin A recognition factor)
- MCM3 (minichromosome maintenance complex component 3)
- TRIB2 (tribbles pseudokinase 2)
- DPYSL3 (dihydropyrimidinase like 3)
- IGKV1-5 (immunoglobulin kappa variable 1-5)
- PPM1H (protein phosphatase, Mg2+/Mn2+ dependent 1H)
- DDX3Y (DEAD-box helicase 3 Y-linked)
- RGS1 (regulator of G protein signaling 1)
- DAPK1 (death associated protein kinase 1)
- TGFBI (transforming growth factor beta induced)
- TSPAN13 (tetraspanin 13)
- PLBD1 (phospholipase B domain containing 1)
- DDX42 (DEAD-box helicase 42)
- RAB15 (RAB15, member RAS oncogene family)
- RHOBTB3 (Rho related BTB domain containing 3)
- MUC16 (mucin 16, cell surface associated)
- WT1 (WT1 transcription factor)
- CEACAM5 (CEA cell adhesion molecule 5)
- HPGD (15-hydroxyprostaglandin dehydrogenase)
- SCNN1A (sodium channel epithelial 1 subunit alpha)
- CHST1 (carbohydrate sulfotransferase 1)
- QPRT (quinolinate phosphoribosyltransferase)
- KDM5D (lysine demethylase 5D)
- TYRP1 (tyrosinase related protein 1)
- RPS4Y1 (ribosomal protein S4 Y-linked 1)
- NRCAM (neuronal cell adhesion molecule)
- IVNS1ABP (influenza virus NS1A binding protein)
- IGHM (immunoglobulin heavy constant mu)
- HLA-DQA1 (major histocompatibility complex, class II, DQ alpha 1)
- HLA-DQB1 (major histocompatibility complex, class II, DQ beta 1)
- DHCR24 (24-dehydrocholesterol reductase)
- PRKCB (protein kinase C beta)
- IDO1 (indoleamine 2,3-dioxygenase 1)
- TRAF5 (TNF receptor associated factor 5)
- GGCT (gamma-glutamylcyclotransferase)
- FHOD3 (formin homology 2 domain containing 3)
- MLEC (malectin)
- PPP1R3C (protein phosphatase 1 regulatory subunit 3C)
- TOX (thymocyte selection associated high mobility group box)
